# CPC016 HT29 6H-teniposide-10.0

Organism: Homo sapiens
Source: Enrichr library LINCS L1000 Chem Pert
Set type: genes differentially expressed after treatment with a drug or compound
Resource: https://clue.io/

Up-regulated or higher (15):
- ANO10 (anoctamin 10)
- AOX1 (aldehyde oxidase 1)
- ATN1 (atrophin 1)
- ATP2B2 (ATPase plasma membrane Ca2+ transporting 2)
- BDH2 (3-hydroxybutyrate dehydrogenase 2)
- CDC14B (cell division cycle 14B)
- CYTH1 (cytohesin 1)
- DDX28 (DEAD-box helicase 28)
- FOLH1 (folate hydrolase 1)
- IVD (isovaleryl-CoA dehydrogenase)
- MSX1 (msh homeobox 1)
- RTN3 (reticulon 3)
- TRIB1 (tribbles pseudokinase 1)
- ZNF821 (zinc finger protein 821)
- ZNF83 (zinc finger protein 83)

Down-regulated or lower (35):
EFCAB11 BAD COQ8A ACAA2 ADRB3 EIF1AX TFDP1 ERG28 IL4R PPP2R5B ARHGAP25 CRYZ KAT6A EIF2B3 TMCO1 SMNDC1 HROB RPN1 ADAM17 ASB1 FBXO11 COMT EPAS1 APEH SKIC2
PHKG2 CLTA GPRASP3 NPRL2 ATP5MJ MYO10 CHRNG CIZ1 OXCT1 DAXX
